Organism: Homo sapiens
Source: BioGRID ORCS
Library: Bassik Human CRISPR Knockout Library (CRISPRn, knockout, Cas9)
Format: Pool, negative selection
Genes scored: 20533
Analysis: CasTLE
Study: Morgens DW (2017), PMID 28474669

Hits (2370):
AC005082.1, AC002472.1, AC007216.2, AC004017.1, RP11-487E13.1, IGLC3, PCNA, AARS1, GAPDH, FKSG49, PAX5, AC004824.2, CH17-132F21.1, PSMA5, ENO1, AHCY, SS18L2, HSD17B10, ZMYND8, RP11-1102P16.1, DTYMK, AC002451.1, ACTR2, AC011997.1, NMNAT1,
SNRPD1, RPS29, POLR2L, PHF5A, TRAPPC1, NARS1, AL365202.1, AP001024.2, NUTF2, IGLC7, RPS28, TSEN54, MVD, CTD-2545M3.6, LINC00999, SEPSECS, VARS1, GGPS1, HSPA5, AL162431.1, RPS12, PTPA, PSMA3, CPSF3, ABCE1,
ALG12, KARS1, ALDH18A1, LAMTOR2, AC073333.1, RPL12, PPP4C, RPS18, SOD1, TPI1, CDIPT, RPS4X, CIAO3, DDX49, COA5, CSK, PPAT, RPL11, RPL7L1, FEN1, AC009060.1, SNU13, ALG2, RUVBL1, PFAS,
OSGEP, YARS1, FDXR, SPC24, PSMC6, FOXD4L5, SARS1, H2AZ1, UBL5, CSNK1A1, WDR18, TFRC, CYCS, BUB1B, AC026369.1, INTS11, BANF1, EEF2, RP11-849F2.7, TSR1, FECH, MPI, PSMA4, UBE2G2, VPS45,
PHB1, KIF18A, RABGGTB, SNRNP70, SUMO2, FKSG62, MVK, WARS2, ELOC, RPL32, MAT2A, BCL6, UBE2I, TXNL4A, RPS13, DNM2, PSMD12, ATP5F1B, GALE, NUF2, TARS2, KDSR, PPA1, POLR2C, CAD,
NECTIN4-AS1, WDR82, IMP4, NSF, AL138847.1, RPN2, RP11-127H5.1, BUB3, PTPMT1, GINS3, INTS3, AL354718.1, AC073657.1, PSMA2, RAD51, CSE1L, GTF3A, HSPE1, NOP58, HIRA, ADSS2, RPP30, GSS, RACK1, AQR,
TXNRD1, POLR2A, ISY1-RAB43, TBL3, DOHH, ATP6V1G1, ATP5F1A, NDUFV1, RPL10A, UBTF, RPS19, ATP2A2, GTPBP4, SMU1, GFER, PRPF19, AC008686.1, SYVN1, RP11-322L20.1, CCT4, ACSL4, PGAM1, EIF1AX, SNRPF, DHPS,
USO1, ZNHIT2, RPL7, AL050302.1, ZPR1, CTD-2545G14.7, RNGTT, HEMK2, OTUD5, KIF23, PSMA1, AP003041.2, PSMC1, SEC13, RPL8, FARSA, DHFR, ATP6V1B2, PPP1R12A, AL031663.1, SNRPD3, NPM1, TUFM, RPS16, AL162389.1,
SDHA, AURKB, RPL17, HMGCS1, QARS1, AC004076.7, SMC2, RPL23, HNRNPH1, RPS11, CCT5, AL353608.1, IGHV4-34, PFN1, CR769776.1, CTDNEP1, POLR2E, RSL24D1, GPN2, RPS9, HDAC3, HEATR1, RNASEH2A, NLE1, CDK1,
RPA3, EIF6, RPA1, IARS1, ANAPC4, RPTOR, WDR74, NAA25, TRAPPC3, MED24, MAD2L1, NAPA, RPL6, DUT, MRPL57, RPL31, HSCB, DDX10, AK2, LSM6, COA7, CYB561A3, WDHD1, PKM, TAF7,
ILF3, CTD-2410N18.5, ALDOA, PDXK, SLC25A1, TBL1XR1, CS, NUBP1, DKC1, TAMM41, MAK16, DHODH, COX7B, YKT6, RPS3A, SON, POLR3C, PPP6C, SRM, TIMM10, SPC25, ACTB, ERH, SUPV3L1, CDC5L,
WDR36, WDR12, RUVBL2, EEF1A1, TONSL, TAF2, NHLRC2, VMA22, IMP3, COPS2, RAD51D, MCM3, ARPC3, EXOSC6, CHEK1, RAD51C, RP11-944C7.1, RPS8, RHOA, PSMD11, POLA2, SLC16A1, SCD, ATP6V1F, UBA52,
CCND3, ATIC, UQCRC1, ADSL, CCDC22, PSMD6, ATP6V1D, HNRNPK, CDK6, SNRNP200, LARS1, GTF3C1, NIP7, GCSH, NRBP1, CCNQ, XRCC3, HSPA8, CDC27, GEMIN5, METTL16, FDX2, KIF11, CIAO2B, SMC4,
HARS1, CPSF4, RABGGTA, UROS, CTPS1, DDX56, PGD, METTL1, HNRNPU, SYS1-DBNDD2, ATP6V0D1, MCM5, MED27, TUBD1, CHAF1B, MAU2, TCP1, PLK1, PSMA7, LSM7, TRAPPC4, UBA1, KPNB1, NDUFS5, DAD1,
IGHM, TUBB, PPCDC, PTBP1, PUF60, PWP2, KDM5C, TP53RK, HMGN2, FNTB, PAICS, SRP54, GET3, PES1, NAA10, PPIH, VPS25, EIF3A, CIAO1, THAP12, ATP6AP1, NDUFA1, DPAGT1, IGLV2-14, RCC1,
MED16, RP11-399J13.3, RPLP1, SKIC8, UQCR10, SF3B3, RPL15, DHDDS, DNAJC11, EARS2, PSMB3, AL445665.1, SF3A3, DPH2, EFTUD2, LAS1L, ATP6V1C1, CDC16, DCTN6, COPB1, VPS29, ZBTB11, WDR3, COPB2, UBA5,
TMED2, HCFC1, MTOR, CMPK1, RPS10, SAE1, NAA20, DPH1, GPN1, QRSL1, MCL1, SNAPC2, BRIX1, COASY, WDR75, PLK4, IPO13, PGK1, NFS1, BAP1, LRP10, WARS1, UROD, PRPF31, NCBP1,
SF1, RRAGA, CENPM, PCF11, PDPK1, LTO1, DUX4L5, YBEY, SNRPD2, UBE2J1, CDAN1, CDC23, MARS1, EIF1AD, AC010877.1, AL590867.1, ATP6V0B, YARS2, UTP23, DTL, NDUFB9, CDC7, TERF2, AMD1, PHB2,
PRMT1, COPS5, DPM1, CTDP1, PREB, ELOB, AC104472.1, URB1, PARS2, TRUB2, MTREX, COMMD5, EIF3I, CDC20, NDUFS8, CFAP298, SNAPC1, EIF2S3, LDLRAP1, RAD9A, CARS2, RBM8A, NOP56, GMPPB, NDUFB4,
MIS12, AC009977.1, RPL21, PKMYT1, SDE2, RRM2, SCO2, DNAJC9, PCYT1A, TARDBP, LSM2, RPL3, EIF2B5, RPL18, UFC1, IARS2, MICOS10, POLE, AC008132.1, DNAJC3, MOGS, TNPO1, RPIA, PCYT2, PNKP,
PRPF38B, BIRC5, SRSF3, MRPL15, RCL1, DPH3, NAPG, CDC123, MRE11, CENPK, SNAPC5, DCAF1, EIPR1, PI4KA, RPL37, CAP1, MBNL1, FAU, PSMG3, CARS1, SARS2, U2AF1, CKS1B, POLR1F, MRPS21,
RRN3, DMAP1, PPP1R10, PMPCB, RP11-45M22.4, PSMA6, PABPC1, KDM8, SYMPK, MCM6, MRPL53, LSM3, RPP21, MRPS2, CFAP20, CDIN1, MANF, XAB2, GOLGA6L19, GTF2A2, RAB7A, WDR73, USE1, HAUS3, SRSF1,
RBMX, PRIM2, PSMB4, RAN, DNAAF10, WDR33, PPCS, SRP19, MRPS25, DDB1, SCFD1, PYROXD1, TAFAZZIN, CCT2, YJU2, ARFRP1, ETNK1, TOPBP1, MRPL43, SETD1A, SF3B6, NDUFB10, SNRPG, POLR3A, GINS2,
CYB5B, ROMO1, RPL18A, PPP1CB, PSMB1, PCID2, RPS27A, U2AF2, MASTL, CDK7, SBDS, NUDCD3, UBA3, GTF3C5, DHRSX, AP001024.1, PGGT1B, KAT8, NOP10, NUDT21, NAE1, TAF1A, RPS23, SF3A2, FBL,
ALG1, TRNT1, POLR3H, RPS7, NUP85, NDUFS7, CPSF1, HSPA9, FXN, SH3GL1, POLR1C, CCT8, MIR3654, CDC45, VCP, LONP1, CDK11B, TPRKB, POLD2, POLR1B, TINF2, NEDD8, GUK1, RPL24, AARS2,
ELAC2, PSMC4, SMC1A, SPOUT1, RFK, ARMC7, PDRG1, GPX4, TUBE1, RPL35A, SF3B4, PELP1, ILF2, OXSM, EXOSC2, PMPCA, TWNK, FTSJ3, ACTR10, TOP3A, ZNG1F, CDT1, MRPL51, ECD, MRPS27,
POP4, AC090673.2, SNRNP25, TPT1, AP2M1, RFC5, ACTR6, RBM22, RPSA2, RPL34, PSMD13, RBBP4, ARPC4-TTLL3, TRAIP, NDUFAF8, PPWD1, WDR55, CCT6A, POLR1A, RP11-598P20.5, MCM7, MRPL4, MRPL45, CABIN1, RSL1D1,
WASHC5, NPIPA5, ENY2, PRELID3B, DCPS, RPS26, NSA2, NDUFB6, YY1, GART, ARCN1, CTC1, MED11, HAUS5, AL136115.1, COX5B, TRAPPC5, DCTN5, GRWD1, OIP5, FARS2, ATP6V0C, TUBG1, ATP6V1E1, RP11-481A20.11,
HARS2, AUP1, FAM50A, GTF2B, RFC2, EPRS1, GNB1L, UTP6, ESPL1, NARS2, EIF2S1, POU2AF1, MRPL36, IGLV4-60, UBA2, PPAN, MRPS34, NDUFAF5, NOL10, CCT7, WDR77, THG1L, DOLPP1, KRI1, DARS1,
BPTF, MED6, COPA, SPCS3, HINFP, SKP1, LCMT1, KANSL3, PRPF6, NDUFA2, RIOK2, DDX55, SLC25A26, ATP5F1D, ACO2, SLC7A1, RPLP2, AL049829.1, RP11-683L23.1, CDK9, SSRP1, NDOR1, ADAT2, GTF2E1, POLR2G,
DNA2, POLR2D, SMG5, SNRNP40, ERCC4, NDUFS2, NAA50, CLP1, ITPK1, IPPK, IGKV2D-29, SUPT16H, ARPC2, NBPF14, AC006967.1, ATP6V1A, STX4, EIF2B4, DCTN3, PNO1, LUC7L3, RAE1, COX20, UXT, ATP5ME,
BRF2, CIT, POLR1E, POLR3F, ANAPC11, NOB1, PGM3, CLTC, DDX6, RFC3, HYOU1, GCLC, GNL2, EIF3K, CTD-2117L12.1, DYNC1H1, USP7, MPDU1, SNAPC4, SNAP23, TAF6L, OSBP, TADA2B, CDC73, TAF5L,
ATP5PB, MED1, ACTL6A, UTP4, SRSF7, DCAF7, PRPF8, THAP11, CDC37, ETF1, SEC61A1, CPSF2, EIF3B, CCT3, CINP, CHORDC1, XPO5, CFL1, NUDC, TRIAP1, DDX23, NADK2, GABPA, EIF3CL, VPS33B,
ELP6, RP11-162A12.2, XPO1, HNRNPC, CTR9, NUS1, TCF3, AC092964.1, RTCB, SNRPB, TIPRL, NPIPB6, NELFA, PSMB2, SRCAP, TIMM22, EIF5AL1, ELP3, PPP1R11, CENPH, THOC2, TMSB15B, COX7C, DDX52, FAF2,
RPL35, AC003102.1, AAGAB, NELFCD, POLR2H, USP39, UNC50, BUD31, DPH5, COX11, RPP25L, ELF1, RARS1, GTF2H4, POLR2I, THOC5, PPIL1, ATP5PD, RPS5, AURKA, MAD2L2, GPHRB, NRF1, TRMT61A, EXOSC3,
MRPS12, SNRPA, CFLAR, G6PD, ATP5MG, ZWINT, P4HB, NUP155, VPS52, PRMT5, HMGCR, PDHB, TUBGCP4, YEATS4, NUP88, SAP18, RP11-1085N6.3, TTC27, SHQ1, VPS16, ELP5, FBXO11, GFM1, RPS20, COX15,
NDC80, CHERP, SSU72, GPN3, EIF2B3, RPL9, SUPT4H1, SLC33A1, MGAT1, TMEM258, WASHC4, MRPL20, USP5, SMG6, LSM5, ACTR3, CHMP2A, DSCC1, ATP5MF, DDX47, NUP160, STXBP3, CENPW, AC144568.2, GINS1,
NAMPT, 729574, GET1, RP11-894J14.5, UFD1, UQCRFS1, BTAF1, ZMAT5, RBM14-RBM4, MRPL39, DHX33, FLVCR1, ATF4, RNASEH1, GEMIN6, PPP1R8, TAF6, DYNLRB1, PSMD2, COPS4, PPIL4, INTS9, LETM1, AAMP, EIF2S2,
POLRMT, TAF13, YRDC, DIS3, WDR7, COX17, ATR, POT1, SYK, MRPS16, POP5, PSTK, LILRB1-AS1, ZCCHC9, CKAP5, DHX37, NSL1, MBTPS2, COX6C, CTD-3105H18.18, SNRNP35, IDH3A, RPS25, RAD50, NDUFS1,
NNT, URB2, GMPS, AFG2B, RAB35, SOD2, EXOSC4, EXOSC5, GFM2, AP000974.1, NGDN, MRPL37, UFSP2, MRPL2, DPH6, ZC3H18, RP11-467N20.5, TELO2, PRPF38A, WDR5, COX10, TRMT112, EIF4A3, DNLZ, COPS3,
NPIPB7, RPL36, RBBP5, ZNG1C, AK4, NPIPB5, NDUFAF3, EIF4G1, BRD2, AIRIM, CD19, SEH1L, PISD, EMC3, CRCP, ABCB7, TTC1, MMS19, AC104534.3, STK11, ATP1B3, CDS2, NDUFB3, ATXN2L, LRP8,
SGIP1-AS1, POLR2B, COX5A, AC139426.2, MRPL18, HUS1, TRMT10C, IPO11, NDUFB7, RNPC3, DR1, VMA12, MYC, MAGOH, CENPN, AC061975.10, URM1, MRPS35, ORC6, MSL2, NCBP2, POLD3, MED30, RABL3, XRCC2,
ATP5F1C, SDHB, UTP15, BCS1L, TEDC1, COPZ1, KDM2A, PPIL2, MARCHF5, DLST, HSD17B12, CWC22, DHX8, NPIPB15, GANAB, SEPHS2, ZNF217, TANGO6, CSNK2B, ANAPC10, FARSB, MED14, NAA15, MFN2, EXOSC7,
RPL27A, LSM12, CENPO, GAK, MRPL47, RP11-287D1.3, EIF2B2, RPS3, DBR1, HMGB1, TARS1, SMC6, HGS, CYC1, NEDD1, SACM1L, PSMC5, LSM4, SPDL1, TRAPPC8, SSB, METTL14, PCBP2, VPS18, SRSF2,
RPS14, TXNL4B, SCAF4, ELP1, LSM11, MED20, EIF5, AASDHPPT, LAMTOR3, CNOT1, BORA, SRPRB, TTK, WDR43, SEC61G, ORC1, ATP6AP2, H2BC4, PRC1, NHP2, GINS4, ANKH, KIF4A, ALG8, TAF1C,
RTEL1, MRPS18C, RPS6, SLC35B1, DHX9, VHL, POLD1, TAF11, PSMC3, AC114546.1, MTHFD1, VARS2, GSPT1, MRPS30, NUP214, OR4F17, DERL2, NDUFB5, NDRG3, PRELID1, SF3A1, MRPL13, MTG2, SSBP1, CAPZB,
NOL9, RPL10, PGP, HNRNPL, RTF2, HNRNPA2B1, UQCRC2, GOLGA8G, ARL1, DARS2, SEC62, DCTN1, PAFAH1B1, SMG7, RP1-309K20.6, RCC1L, LRR1, RBM25, FABP5, GOLGA6A, MPHOSPH10, CHMP5, DERL1, MRPL52, MMS22L,
ELOF1, CENPI, RPLP0, FH, ME2, RMP64, COX4I1, RBX1, PAK1IP1, TPK1, MRPL11, BORCS8-MEF2B, AC009065.1, INTS2, AC008132.13, RPUSD4, UAP1, SLC35A2, EIF2B1, ITGB3BP, RNF40, CNOT4, ZNHIT3, HAUS1, PMM2,
PFDN6, SMC3, PNPT1, SCO1, TOP2A, PARG, RPL4, DYNC1I2, OSTC, FCF1, SLU7, LAGE3, FAM133B, RBM39, TMX2, DNAJC17, INTS14, LINC01549, INTS5, DNAJB11, SUSD6, EBF1, EPN1, VPS53, PDSS1,
DCTN2, FOXRED1, C19orf25, COQ2, NSMCE1, CTNNBL1, ZNF592, ZCRB1, DPY30, ZMAT2, CENPA, HAUS2, ODR4, XRN1, TAF3, METTL17, NVL, PSMC2, VPS11, UMPS, NUBP2, WBP11, CTCF, GET4, PPIAL4D,
PPA2, NDUFA9, PPP1R15B, TAF8, DNAJC24, AC116407.2, WDR46, CENPP, COPS6, VPS72, H2BC9, UBE2J2, TBP, RFT1, RPN1, SMARCA5, RP11-195B21.3, IGKV1-39, AP2S1, EXOC3, KIN, NDUFS3, NDUFAB1, TMED10, NEDD8-MDP1,
ALAD, RRM1, RP11-108K14.8, GFPT1, TIMM23, MCMBP, MRPL54, RAD1, IPMK, EFR3A, ZRSR2, CTD-2132N18.3, POLR3E, GOLGA6L1, LIAS, YAE1, CD79A, CD79B, MECR, MRPS24, RAB6C, BRF1, THOC1, BUD23, NCAPD2,
MRPL17, PMVK, CENPL, CAPRIN1, WDR70, PDCD7, AP1M1, TMEM41B, HACD2, RP11-347C12.1, PTCD3, NBPF20, ANKRD49, RPRD2, CALR, PRUNE1, RIOK1, MRPL41, COX8A, EIF3D, ELL, RP11-343C2.11, SLC30A1, CCNA2, RRP1,
PSMD3, ALG3, MCM2, PRIM1, PRKCSH, NBPF15, ADIPOR2, PSMG2, SNF8, SGF29, SPI1, SGO1, SLC7A6OS, DNAJA3, ACLY, INCENP, GTPBP8, KLHL6, CNOT9, RPS15A, WDR83, MNAT1, ZBTB35, RNF4, INTS8,
SPRTN, GOSR2, NELFB, PDCD11, EIF3G, ATP5MF-PTCD1, CMTR1, ALG5, ZC3H8, LCK, VPS28, BCAS2, MRPS7, MED8, RP11-585F1.10, EIF3J, ATP6V1H, MEPCE, STT3A, WEE1, MRGBP, RPL30, AC092964.2, EIF3F, UPF1,
EMG1, FRG1BP, NMT1, RP11-512M8.5, H2AX, UTP25, RPP14, ACAD9, DHX35, CAND1, LIN52, ALAS1, AC093157.1, SCAP, MBTPS1, OGDH, PAF1, MRPL28, FPGS, H3-7, DSN1, MIPEP, AC026407.1, MFAP1, MED13,
AP001094.1, DDOST, NUCLEOLIN, ESS2, DPM2, SNUPN, RPS27, MSTO1, RABIF, CEP55, DDX28, NPLOC4, BCKDHB, ORC5, COMMD3-BMI1, LSM10, GTF2A1, RPL22, MTCH2, UBE2L3, MRPL24, CARM1, CDCA8, AL627171.2, PDCD2,
SLC39A9, HNRNPA3, AC102948.2, EIF1, TBCD, GATC, NPIPB4, TOMM20, MCRS1, PTPN23, PIK3C3, SRRD, XRN2, USP8, PRPF39, SRSF6, RAB10, SKA3, SNRNP27, NOL6, DENR, COX6B1, MRPL38, SRBD1, CSTF1,
RP11-295P9.3, PRORP, CDC6, XRCC5, GPKOW, NOC4L, PPP2CA, CEPT1, CXXC1, POLE2, RHEB, RBBP6, SFSWAP, SDHC, ABT1, PSMD4, STRAP, GATB, AC126614.1, EIF3H, CIAPIN1, MRPS11, IGLV2-8, DLD, BORCS8,
TIMM13, RP11-105C20.2, NBAS, RHOH, KM-PA-2, POP7, DDX1, PET117, SNRPE, GABPB1, PAXIP1, TICRR, KAT5, RFC4, SRSF11, TSR2, NDUFB11, CRLS1, ISCU, DUX4L7, MAX, MTRF1L, IMPDH2, RTN4IP1, CTD-2006C1.10,
AP000304.12, TSG101, AURKAIP1, NDUFA8, IGLV1-40, STEEP1, SMG1, HAUS4, RPL5, NCAPD3, ARPC4, TEN1, BYSL, PSMD7, CTD-3222D19.2, IGHV4-59, NDUFA6, NMD3, ISG20L2, POLG2, PAM16, HIGD1A, SART1, TAF12, RANGAP1,
GOLGA6L4, GTF3C4, GAR1, HUWE1, CWC15, RER1, CENATAC, MED10, NDUFA10, NUP43, PSMB7, TRRAP, USP17L23, ERCC2, G3BP1, TOMM40, RTRAF, TSEN34, AL669831.1, PSMD14, DUX4L4, PSMD8, NKAP, BCL2L1, SMS,
ARID1A, UQCRQ, RAMAC, BUB1, AL161915.1, PLRG1, POLR2J2, HMBS, GNL3, IGKV3D-7, TMA7, RP11-298I3.5, LIPT1, IBA57, IGKV1-6, SASS6, ALG9, MED23, MED4, MED28, SYS1, RNF113A, HAUS6, TAF10, REXO1L10P,
NAA38, COMMD9, COX16, PRPF3, JTB, SRP9, RP11-20I23.1, SRP68, DHX38, TBCA, SF3B5, ZNF207, ELP4, AAR2, RP11-618P17.4, ATP5PO, UFL1, MRPL42, MED22, IGLV10-54, KRR1, SNRPA1, MIS18BP1, DCAF13, NDUFC1,
RMI1, FAM27C, RNASEH2B, PITPNB, SRRM1, PSMG1, ACSL1, AGPAT1, IGLV2-11, MRPL22, ACIN1, TAF1B, ARHGAP17, MT2A, NPIPA1, CENPT, DHRS4-AS1, MT1B, POLR1D, CHURC1-FNTB, PTDSS1, NDUFB8, DMAC1, SDHD, RPL38,
OGT, UBE2M, EEF1G, COPG1, REXO1L1P, ANAPC15, DYRK1A, TRNAU1AP, TTC4, KRTAP4-6, NOP14, AC135983.2, MRPL49, MRPL19, SMNDC1, CMTR2, H2BC18, ODC1, MRPS18A, Z97053.1, EIF4A1, GPI, PPM1K, NDUFC2, PRPF4,
GOLGA8S, RNASEK, WDR81, IGBP1, DOLK, MRPS26, GEMIN8, PPIE, HAUS8, RPL7A, MTERF3, AGAP5, FIP1L1, GEMIN4, COMMD10, NIFK, MRPS33, MRPS10, HIF1AN, NFKBIA, PAXBP1, GTF2E2, TMEM127, SEC61B, RRS1,
GBF1, TUBA1B, PPP1R2, MRPS28, FDPS, EIF3L, SMARCB1, PMF1-BGLAP, POLR3K, CYP4F31P, MRPS6, TAF5, SMARCE1, ZFX, DDX3X, SLC25A3, DDX41, ITSN2, SNRPB2, COMMD7, GOLGA6L9, NSUN4, MED9, RPS15, RIC1,
TAF1, NXF1, RMP24, SRP14, CNBP, MTF1, 100996488, THOC3, HYPK, TRA2B, CDK11A, HJURP, AC008394.1, ARF1, TMEM208, MRPS9, H3-3A, CCNH, DDX11, AFG2A, INTS4, SLC2A1, RPF2, FNTA, DDX59,
DHX36, FLCN, OR4F16, CPSF6, MATR3, RPAIN, USP22, MARS2, TXN2, DET1, LRPPRC, ESCO2, CUL1, VPS13D, ECT2, BOD1L1, METTL3, ZNF595, EMC7, DDA1, IGHV3-7, NAT10, EIF5A, PA2G4, SUZ12,
MOB4, IGLV3-12, FAM32A, UBE2Q2P16, COPE, CCNK, MDN1, CORO1A, AHCTF1, YME1L1, SPCS2, MRPL10, AC008267.1, KAT2A, HARBI1, PPOX, DDX24, MIMS1, FAM25A, INTS1, PPIAL4G, CLNS1A, RNASEH2C, WDR1, RAD51L3-RFFL,
DELEC1, COPS8, C9orf78, ANKRD20A1, EMC2, OR4F5, TSEN2, REV3L, GARS1, DDX54, NBPF11, RAD21, COQ4, VPS50, TFAM, AC092291.2, MED17, PCBP1, MRPL44, CHMP3, L2HGDH, ZNF407, TCOF1, MRRF, ATP5F1EP2,
MRPL21, CTB-134H23.2, CTC-260F20.3, EXOSC8, TBCC, SERBP1, TFAP4, EXOC5, ZNHIT1, SRRM2, HAUS7, CEP57, DMXL1, PDHA1, CD2BP2, NOC3L, ANAPC1, GTF2H3, IGHV3OR16-9, IKZF1, TTI2, LTV1, RP11-321F6.1, TRAPPC11, SPATA31A3,
TGS1, UGP2, COXFA4, CHKA, RRP7A, RP11-10A14.4, BCCIP, GTF2F2, TSFM, MED21, CLASRP, CHAF1A, ZBTB17, TIPIN, IGHV2OR16-5, PPIA, USP17L29, NOC2L, CNOT3, VAC14, CD81, BRD8, H2AC6, H2BC6, HCCS,
CMAS, SUPT7L, SMC5, STN1, SRRT, PPP1R7, BCKDHA, LOC644634, GRPEL1, VPS39, LA16C-431H6.6, LSG1, AL590452.1, COX14, NSMCE3, SUPT5H, MED7, SMARCA4, LIPT2, RPL13A, IGHV4-28, GLRX3, ALG13, NUMA1, CTAGE9,
TTI1, PNN, AFG3L2, THOC7, CERS2, SF3B1, IGKV1-27, RPAP2, TADA1, ZNG1A, MRPL3, HNRNPA1, FAM27D1, SLC35A1, UBE2D3, KANSL2, CHMP6, NOL11, PIM2, PDK3, NIPBL, NDUFAF1, NFYC, AP001885.1, RARS2,
JMJD6, RNF220, RPP38, LAMTOR4, HSPD1, BRAT1, MED31, LYN, TFB1M, POLR2F, RP11-234B24.6, NDE1, MED12, EIF3E, TTF1, PSMG4, UTP14A, KLF16, DBT, SRPRA, TBCB, DNM1L, SF3B2, TRDV2, SUGT1,
H2BC10, TRMT6, CGB3, ZNF830, CENPE, INTS7, DGCR8, KPNA2, KIF14, GTF3C3, RPL19, OR11H12, ANAPC2, RP11-321N4.5, IGKV1-9, IK, TOP1, WRAP53, MAGOHB, MRPS18B, H2AC12, STX5, H2BC7, GOLGA6L6, TSLIG3B,
H2BC13, KMT2C, 100133301, MTERF4, MLST8, SRSF10, EXOC8, DDX46, SUDS3, ZBTB7A, HERPUD1, PICALM, FAM27B, TUBGCP6, SRF, SRSF5, RPS19BP1, RPP40, CDK2AP2, SLC25A10, PIK3R4, RBM27, RP11-603J24.9, CDC26, LAMTOR5,
BDP1, NCAPG2, DDX51, TRPM7, LINC01098, GGT2P, SDAD1, ERCC1, PDCL3, COMMD8, MOCS3, HTATSF1, XRCC6, CEP43, VEZT, AP1G1, BRD4, COQ7, ERCC3, VPS35, COG3, CSTF3, ALYREF, ORC3, AL591479.1,
PXK, ERAL1, COQ5, NDC1, SUPT20H, AC112205.1, WNK1, AC011475.1, RACGAP1, ARIH1, ASH2L, NHEJ1, DDX20, DRAP1, IGHV1OR15-9, MICOS13, GTF3C6, GGTLC3, NUP205, SNAPC3, AP2A1, FKSG63, RPAP1, STUB1, CCDC144A,
UCK2, LARS2, DNAJC2, IDI1, SP1, NOP2, URGCP-MRPS24, SPCS1, EMC6, BACH2, NCAPH, POLE4, TTC7A, PWP1, EEFSEC, SCAF1, RTTN, WDR25, RRP9, CAMLG, CPOX, NPIPB11, BMS1, DHX15, RP4-559A3.7,
UTP3, ALG6, SAMD4B, ZFC3H1, MTPAP, SELENOI, CHD8, METAP1, UBR5, UTP20, TIMM29, TIMMDC1, KMT2D, AGAP7P, ANAPC5, SYNCRIP, NPIPB3, MRPL9, FCGR1BP, OXA1L, TIMM9, IGHV4OR15-8, FOXD4L1, SLBP, S100A11,
BCL2L2-PABPN1, DNAJC8, SPDYE1, HNRNPF, VPS51, MT1A, AC017028.1, MRPL16, AC021860.1, TEFM, SNX8, RBM19, ABCF1, IRF4, SLC39A7, DAP3, INTS10, TBCE, GPR107, PGS1, TAF1D, EIF3M, DIMT1, BOP1, DEFB108B,
ISCA2, IGHV4-61, FRG1, SMN1, ZNF230, RP11-458D21.5, YBX1, SNRPC, SNW1, CTD-2054N24.2, SLC20A1, MRPL33, CACTIN, PDE4DIP, MEF2B, RBM42, MT3, TIMELESS, NDUFV2, RPS24, SFPQ, ORC4, RP11-81K2.1, MRPL23, H2BC5,
EXOSC9, WASHC2C, DCTN4, RPL39, COA3, CASC3, TIMM44, DDX18, NSMCE4A, HSF1, IFITM3, RPL23A, RGP1, GEMIN7, PTGES3, GAPVD1, CTD-2561J22.3, H3C15, MAFK, KANSL1, ZNF738, CTU2, INTS15, ALG10B, SENP7,
MYO9B, VMP1, PRPF40A, UTP18, IGLV11-55, AL513478.1, IGHV1-2, TRMT5, MRPL50, CUL2, MRPS17, AP1B1, ASCC3, SIN3A, SEM1, COG4, PHF20, MYBBP1A, ESF1, IGKV1OR2-108, COX18, EFL1, CUL3, RGCC, RP11-795F19.5,
SSX2, RTF1, MRTO4, NRDE2, WDR4, HSP90B1, USP37, BX088651.1, PHAX, PDCD6IP, YJU2B, AP000688.1, MZT1, EMC1, RP11-343C2.12, CEP120, BARD1, NUP133, IGLC1, ZZZ3, AL355490.1, CCDC86, LEO1, ELP2, TECR,
PI4KB, ABHD11, EPS15L1, TMEM114, MICAL2, IGLV9-49, RAB11A, FASN, RNPS1, AL160286.1, CYLD, H2BC12, MESD, WBP4, IGHV3OR16-13, MRPS23, RAD51B, GLMN, INO80, VIRMA, MTBP, AIP, RP11-408E5.4, GNE, NSMCE2,
NCAPH2, MRPL34, HMGB3, IGHV3-11, CNOT11, CARNMT1, NR2C2AP, DHX30, ANKRD20A4P, NUDT2, FAM25G, DNAJA1, VPS54, MRPL27, ZFAT, CLTA, MLLT1, ECSIT, FMC1-LUC7L2, BX088651.2, UBE2C, RPL14, COMMD2, AGPAT3, TRIT1,
RRP12, NSD2, MRPL14, ATP2C1, IGHV3-72, POLA1, FRG2B, SLC31A1, ZNF98, SPATA2, NUP107, TTF2, USP34, RBM28, RNMT, COX19, GTF2H2, NUP54, IGKV1-17, RPL37A, MNT, SLC10A7, NELFE, NDUFAF7, AMBRA1,
MYH9, ATP5PF, WAPL, GNL3L, DSCR8, IGKV3D-15, TMEM147, NPIPA8, SNAP29, UFM1, SUPT6H, RGPD5, PNISR, RPS2, DMAC2, MYL12A, INTS13, DDX27, YTHDC1, RPL13, EED, COG7, AGAP9, NAF1, TFIP11,
KRTAP4-8, NAA35, PDP2, WDR91, STIL, TUBG2, MCAT, CCDC12, RP11-146D12.2, SLC29A1, EIF5B, PIP5K1A, NOP53, H2AC13, VRK1, CREBBP, POP1, AATF, E4F1, CHD4, RP11-345J4.3, STX18, PSMF1, RCOR1, SAP30BP,
RP13-512J5.1, NOLC1, NCAPG, AL627309.1, GPS1, MRPS22, EAPP, AC008964.1, RASA4, RPS6KB1, CGB7, UBE2T, TOMM22, ATP2B1, SART3, NDUFAF2, TPH1, MED19, SLC30A9, COMMD4, VPS4B, SLC36A1, GALP, INO80B, EIF4G2,
CCDC32, C3orf38, FCGR1A, COX6A1, NACA, ATL2, RP11-343C2.9, RRAGC, SKA1, NOL7, IGHV1-45, BNIP1, DNTTIP1, SURF6, KMT5B, POLR2J, MED29, KMT5A, PFDN2, FOXK1

Screen: Cell-essential genes in Ramos
authors used a cut-off of FDR<= 10% to determine significance
Cells: Ramos (Burkitt Lymphoma Cell Line)
Setup: Timecourse, 21 Days
Phenotype: cell proliferation
